Organism: Homo sapiens
Source: DSigDB
Evidence: expression signature from Connectivity Map microarrays

Up in MCF7 cells (2):
- CYP1A1 (cytochrome P450 family 1 subfamily A member 1)
- CYP1B1 (cytochrome P450 family 1 subfamily B member 1)

Down in PC3 cells (6):
- CNOT3 (CCR4-NOT transcription complex subunit 3)
- TFAP2A (transcription factor AP-2 alpha)
- CALR (calreticulin)
- YWHAE (tyrosine 3-monooxygenase/tryptophan 5-monooxygenase activation protein epsilon)
- CYP1B1 (cytochrome P450 family 1 subfamily B member 1)
- ARHGDIA (Rho GDP dissociation inhibitor alpha)

Up in PC3 cells (7):
ENO1, NUCKS1, PGK1, SCAMP1, TWF1, UTP18, VDAC3

Compound: piperine
